Organism: Homo sapiens
Source: BioGRID ORCS
Library: Avana (CRISPRn, knockout, Cas9)
Format: Pool, negative selection
Genes scored: 17670
Analysis: CERES
Hit criterion: Score.2 (FDR) < 0.05
Study: Meyers RM (2017), PMID 29083409

Hits (2081):
LUC7L3, TBC1D3C, SARS1, PSMB3, RAN, PSMA3, YRDC, RPL23, WEE1, POLR2L, RPS20, SNRNP200, MYC, KIF11, PSMD7, CCT3, PSMA6, POLR3A, GINS2, VCP, RPS11, POLR1C, RACK1, SS18L2, RUVBL1,
INTS11, POLE2, TARS1, SNRPD1, PSMB4, XAB2, TXNL4A, DDB1, KPNB1, FARSB, RPL37, PSMB6, COPS5, RPL18, EIF3E, CDC16, PRPF8, RPL4, SRSF2, DBR1, CDC45, SF3A1, ATP6V0C, SF3B5, SRSF3,
PHF5A, COPA, RPL10A, COPB1, LSM2, HEATR1, BUB3, RPP21, PSMA1, PSMD14, CDCA8, ANKLE2, RPS29, NEDD8, EEF2, WDR43, CDC123, POLR2B, UTP15, ACTL6A, XRCC6, ESPL1, PCBP2, GEMIN5, SNRPB,
RSL24D1, TOP2A, CDK1, AIRIM, CDC27, NIP7, EIF2S1, DPAGT1, CCT4, YARS1, RPL8, CPSF4, RPS19, SF3B3, CDC5L, NOP16, ATP6V1B2, HSPA9, RRM2, MED11, SBDS, PLK1, NUP93, RBM22, PAFAH1B1,
POP5, RPL27, CHAF1B, RFC3, PCNA, POLR2E, TBC1D3H, POLR2D, DTYMK, BIRC5, TCP1, SNRPF, CWC22, LRR1, GPN1, SF1, ETF1, POLR3K, MTOR, CCND1, RPA1, PRELID1, VPS25, LYRM4, RPL12,
MTBP, RPL24, CDK7, NELFB, RFC2, NEDD1, POLR2I, CLNS1A, MED30, PSMB5, PSMA2, HNRNPK, PPWD1, ZMAT2, MARS1, CDC23, RPL5, BUD23, DDX54, YARS2, WBP11, NOL10, TXN, NDC80, MTREX,
POLE, TRNT1, DDX49, UBTF, SF3B4, UTP4, TOMM22, PUF60, CDC7, SPC24, TIMELESS, SNRPA1, ARL2, NUP85, PRPF19, DNAJC17, MCM5, KARS1, NCBP2, SFPQ, SNRNP25, MIS18BP1, UBE2M, POLR2J, PSMA5,
TUBB, DHX37, PDCD2, RRM1, WDR82, SMU1, SDE2, DYNLRB1, LTO1, POLR1A, DTL, CCT8, SRSF7, WDR18, WDR7, TRMT112, XPO1, CTCF, U2AF2, CLTC, ANAPC11, DUT, CIAO3, TSR1, NUP43,
RPS6, SPOUT1, PAK1IP1, RPS16, CHAF1A, RPS14, MASTL, RPL9, DHX8, RPS9, EIF2B3, POLR2C, DDX56, RBM8A, RPL7, SLU7, RPL14, ERH, ATP6V1A, NARS1, EIF3I, RPL32, EIF3D, NACA, EIF3G,
RNGTT, ECD, BUD31, FAU, RPAIN, ALDOA, COPB2, TRAPPC4, PDCD11, MCM2, PNPT1, AARS1, NAA50, MED8, RPL11, NOP58, RACGAP1, EIF1AD, YJU2, SUPT5H, ATP6V0B, ALG2, NOC3L, PSMA4, FCF1,
ISCU, PPP2R1A, SAE1, SEC13, ATP6V1F, CHMP2A, RPS24, RABGGTB, POLR3H, CENPW, EIF3CL, CPSF1, NOP2, SMC2, TRAPPC1, SNAPC1, PRPF38B, PSMD6, DAD1, SMARCB1, URB1, CRCP, RPLP0, BYSL, TINF2,
SF3A2, ORC6, CCNA2, WDR75, POLD3, MDN1, NCAPD3, UBL5, TAMM41, RPS15A, ACTR2, HAUS1, RBM25, GSPT1, NHLRC2, SYF2, ATP6V1G1, RCC1, NUF2, EIF3A, DONSON, EIF4A1, ECT2, TTC27, SEC61A1,
FNTB, RPS13, GTPBP4, CAPZB, NOC4L, CHMP6, SNAPC5, GTF2A2, SF3A3, SNAPC2, EXOSC10, CHMP5, KAT8, MRPL21, MDM2, SNAPC3, THAP1, KANSL3, TRIAP1, CCT5, DDX47, ELP3, MAK16, NCAPG, GEMIN6,
ISY1, HARS1, VARS1, PDRG1, TOP3A, ZPR1, MPHOSPH10, ILF2, COPS3, RPL18A, RPL27A, AURKA, GTF2B, SCAP, HNRNPC, TUBG1, ELP6, TONSL, IPO9, CCT2, CDC20, RPL34, RTCB, PPP4C, SUPT6H,
PFDN1, PSMC5, SNRPE, PFDN2, ZNF830, DYNC1H1, CENPK, SUPV3L1, WDR12, SMC3, EXOSC8, GAPDH, NOL9, RRP12, CDC6, OSGEP, RPS25, SEH1L, SRSF11, NUDT21, SRRM1, GINS1, COPS6, NAE1, HAUS5,
RUVBL2, TMED7, RPS17, RABGGTA, SYS1, NOP10, RPS28, NLE1, MED26, SNRPD2, ATP2A2, POLR3B, RMP64, PRPF6, SSRP1, TNPO3, TANGO6, ZNHIT2, POLR2A, DDX41, PCBP1, SNRNP70, IMP3, RSL1D1, RPS27A,
TMA16, GTF3A, HYOU1, CNOT3, PWP2, SRSF1, NRDE2, AURKB, INTS3, HDAC3, RPLP2, XRN2, NPLOC4, SNRNP35, TERF2, CDC40, WNK1, FBL, SNRPD3, PSMD13, SASS6, EIF5, GINS3, SRP54, CHD4,
FEN1, COPG1, TIMM10, ELOB, PSMD3, NUP133, PSMB2, MRTO4, NUCLEOLIN, ARMC7, ALG11, WDR5, METTL16, RPL3, TAF1C, BRF2, TPI1, LSM7, PRIM1, PPP2CA, NIFK, TBCA, BDP1, PMF1, CIAO1,
HNRNPH1, H3C15, DHX33, UBA3, PPA1, PSMG4, CKAP5, PSMD4, WDR55, TPX2, PGS1, NVL, BRIX1, SOD1, SNRPG, KIF18A, PRMT1, EMC1, GPN3, DDX55, TBCB, TRAPPC3, GGPS1, TOMM20, GTF2H4,
DHDDS, CCNH, CDT1, UBR4, NCBP1, GPN2, MAD2L2, CDIPT, DHX15, AFG2B, RBM17, USP7, RPL7A, SAP30BP, PMPCA, NUP205, ACTR6, INTS9, UTP20, PCF11, SNW1, POLD1, RRS1, GNL2, PELP1,
ABCE1, RPL13, PGD, SNRPC, MFAP1, SF3B1, PRPF38A, SRP14, RPTOR, EIF3H, RPL6, UBE2N, RPL37A, NSA2, EIF2B2, NOP56, DDX19A, ELP5, UBA2, PPP1R8, CDK4, ZBTB11, RNMT, UBE2I, JUN,
PAM16, WDR77, RPS8, NFS1, NSF, CARS1, MMS22L, CSE1L, COPE, ZNF559, PES1, RPL19, LSM6, TAF6, SLC7A6OS, LONP1, H2BC11, PFN1, CENPN, FOXD4, PSMC3, PRC1, SCFD1, URI1, MIS18A,
DCLRE1B, TRRAP, RPP40, RPL36, RBBP4, TOPBP1, NDUFS5, SRBD1, SRP72, TUBGCP2, COPS4, ANAPC2, EBNA1BP2, LSM3, METTL3, SPDL1, ZMAT5, PSMC6, RPS12, MLST8, SBNO1, PRELID3B, AQR, NOL6, PTCD3,
RIOK2, GUK1, MCM7, CDK9, PSMD12, RPL31, RPS15, MRPS11, CHCHD4, LSM8, POLR1B, KIF23, PSMA7, CSTF1, OR4F4, RPS23, LETM1, RAE1, NRBP1, DMAP1, TAF7, CENATAC, U2AF1, MCM4, PHB1,
DDX10, EIF4A3, NMD3, UPF1, CFAP298, IPO13, PSMD11, IPO11, RAD21, RAD51, GPS1, NOB1, CPSF2, CHEK1, ARIH1, VHL, RPL35, CDC42, TARDBP, COG3, POLA2, MED4, PPP1R12A, NCKAP1, MSTO1,
ZBTB35, SLC39A7, ARHGAP1, MRPL38, CHERP, ELAC2, MRPS21, RPN1, ILF3, TSEN54, ARCN1, PFDN6, HSPE1, DDX51, OSTC, SCD, NUTF2, RPA2, CIAO2B, ERCC2, DCTN5, GINS4, JAZF1, EEF1A1, RNPC3,
CUL2, SENP6, BUB1B, NDC1, EIF2B1, YEATS2, NOP14, RPL17, TRAIP, SMC4, SREK1, ANAPC4, RPL23A, RRN3, MRPL10, UTP3, METTL14, HARS2, SMG6, YJU2B, RPF2, TRAPPC8, PCID2, EIF3B, WDR3,
WDHD1, KRI1, RPP30, MARS2, EIF3M, INTS5, PIK3C3, INTS4, TBCD, ARHGDIA, TUT1, HMGCS1, INTS8, UFD1, NUP107, MRPL39, AFG2A, VMA22, PRPF31, MVK, TUBGCP5, BMS1, XPO5, MRPL57, PPP1R2,
FMC1-LUC7L2, SOD2, PABPC1, MOCS3, NCAPH2, DCTN6, RPL26, PI4KA, DHPS, KATNB1, YKT6, MTPAP, NDOR1, THOC7, BORA, RFC5, TUBA1C, INTS7, HAUS3, HSPD1, INTS6, SSU72, WDR74, METAP1, CACTIN,
CDAN1, RPLP1, PSMD1, PSMG3, MBTPS1, NUBP1, PSMG2, NOP9, ATR, SEM1, IPO7, PTPN23, MFN2, SRCAP, NUP160, SHQ1, PSMB7, SF3B2, SYMPK, KIN, ADAT2, GRWD1, CLP1, MRPS23, TPR,
MAGOH, RBMXL1, SNRNP27, IARS1, COQ4, DNAAF10, MRPL12, UQCRC2, MNAT1, RARS2, TEDC1, RBBP5, LARS1, NDUFA8, EXOSC4, XRCC3, HIRA, CMTR1, MRPS7, GMPPB, ACTR10, IK, RBBP8, USPL1, FBXO5,
PPP1R10, SUPT16H, TUBE1, EARS2, USP5, POLR1E, NBAS, GFM1, RTRAF, PABPN1, SKA3, SMG1, DPH3, TAF8, RPS3A, PARS2, ELP1, RPA3, ZNF207, MED17, TICAM2, PPRC1, ALG1, TFB2M, HAUS6,
AAMP, NFYC, TRAPPC11, MAU2, TICRR, INCENP, BRF1, TXNRD1, CCNB1, EFTUD2, SDHB, DDOST, DCTN2, ACTR8, POLR1H, ATF4, WDR73, HNRNPU, IMP4, PPAN, PPIL1, NCAPG2, OIP5, POLR2H, POC1A,
USP36, ZNHIT3, PLK4, DDX27, GET3, TTC4, RBM19, CWF19L2, PTPA, RGPD6, PRPF4, CMPK1, PAF1, GRPEL1, VMA12, CDC37, PSMB1, ARPC4, SKP1, HNRNPM, RTTN, TIMM44, AP2M1, SDAD1, RIOK1,
DDX42, UTP18, EMC3, RPS3, EWSR1, CRNKL1, KANSL2, UPF2, GTF2E1, NDUFA6, COPS8, POLR2F, MMS19, SNU13, UQCRH, DOHH, MRGBP, VIRMA, HSPA5, MRPL49, PSMC2, TBL3, CFLAR, RPL28, PPIL4,
DDX18, SPRING1, COX5B, DDX23, RPP14, ATP5F1E, LTV1, KRABD5, IFITM2, ACTR1A, NPAT, LRPPRC, FAF2, SMG5, NDUFA11, QARS1, AP2S1, KRR1, SMN2, FDPS, TTI1, ZC3H8, DNM1L, MRPL33, PELO,
CYC1, ALG14, POLR1F, MRPL41, NOTCH2NLA, AHCTF1, TARS2, YEATS4, CIAPIN1, COX17, INTS14, RPL38, NUS1, PPIE, SETD1A, POLR2G, RPAP1, AARS2, NSMCE3, ELP2, EXOSC2, PLA2G10, AFG3L2, HSD17B12, EXOSC6,
RBM39, NDUFAB1, STRAP, CSTF3, SIN3A, MRPL45, NDUFAF3, VPS13D, ATP1A1, HNRNPL, ELL, DPY19L2, RBM14, COX7C, MRPS34, ZCRB1, CYCS, VPS51, NUP54, DYNC1I2, CRLS1, PRPF3, NRF1, NPM1, U2SURP,
THOC1, SERBP1, NDUFA2, RAD51D, CCNK, MRPS14, ST20-MTHFS, NAA15, TERF1, KTI12, KRTAP4-2, ANAPC1, ARPC3, RPSA, AATF, KCMF1, PYROXD1, RAC1, MRPL4, MRPS12, SRFBP1, MRPL27, MRPL18, METAP2, NHP2,
RPS18, POLR3E, PLRG1, WDR1, RPL30, DNAJC9, VARS2, TAF5, TUBGCP4, METTL1, VMP1, POLR2K, PYM1, SNUPN, PHAX, SACM1L, TOMM40, ABCF1, PPME1, RCC1L, GEMIN4, AKIRIN2, PKM, MED1, SNRNP40,
BANP, FAM86B1, FAM133B, PAXBP1, RBM48, MED9, MAPK1, MRPL36, DNM2, KLC2, CEP192, MED6, PHB2, PPP1R7, ZNG1B, MCMBP, NOL8, ARF6, MRPS5, NDUFS1, GARS1, CPSF3, MRPL53, URM1, ATP5F1D,
ELOA3BP, ANAPC15, CEBPZ, C19orf53, MRPS6, AK6, DNAJA3, UBE2D3, EIF4B, POC1B, SGO1, XRCC5, DARS1, TPT1, MRPS16, YBX1, TBCC, NAPA, NCAPH, MEPCE, CCDC174, MVD, ATP6V1C1, HINFP, BOP1,
SNF8, SAP18, HECTD1, MRPL16, TIMM13, POLR3C, RNF8, PMPCB, SRSF10, MED18, ELMO2, RFT1, NUP98, CHCHD1, NCAPD2, TAF2, FXN, POLR3F, EIF4G2, TTC1, NSMCE1, GGTLC2, PKMYT1, RPL41, IARS2,
BAP1, MRPS35, LCE1C, SDHD, EIF2B4, GMPS, COA7, USP8, DDX24, ZNF492, RPF1, MRPS25, C3orf38, HYPK, CCP110, NUP88, RANGAP1, TTK, H2AZ1, CNIH4, PWP1, SDHC, ATP5F1C, CAND1, RUMY2,
ACACA, DSN1, CENPT, THOC3, MIS12, LSM12, RBM28, TUBGCP3, TIPRL, ANKRD20A2P, DDX11, KRTAP10-9, RAB7A, RRP15, NOLC1, INS, CFDP1, SNIP1, SGF29, ALG1L1P, NELFA, DENR, STX18, TRIT1, STAT5A,
RAB35, CSNK2B, RRP1, EIF6, EXOSC5, POU5F1B, UQCRQ, NUDT4, SUMO2, MRPS22, ANAPC5, TIMM9, PTPMT1, BLTP2, CENPA, CHMP3, CUL1, BCLAF1, CDC73, RPS5, WARS1, PI4KB, LSM4, MRPL43, RAD9A,
WDR83, PDAP1, VPS18, LINC03124, TRAPPC5, MRPS27, RPE, DDX21, COPZ1, PARN, EP400, SKP2, SPTLC1, MRPL55, MRPL15, BRAF, DDX6, C1D, UBAP1, ESF1, NAA35, SFSWAP, CHTF8, RAD17, GCN1,
TBC1D3B, BCS1L, BRCA1, NAT10, PPIH, RPAP3, TFRC, GBF1, GTF3C6, STX5, COQ5, GNB1L, RRP7A, TMX2, KNTC1, ARHGEF7, ROMO1, PHF12, MRPL14, SNRPB2, C9orf78, ZNHIT6, NAA20, TLN1, INTS13,
RHOQ, FARS2, EEF1G, ZC3H18, WDR70, ATP5MF, MRPS26, KDM8, TBCE, GNL3, MRPS18A, EXOSC3, EIF4E, RBAK-RBAKDN, KDM2A, FDXR, HEATR3, RPL7L1, ADRM1, TEX10, SART3, CENPH, DNAJC11, TMEM258, TMSB10,
EEF1B2, TIPIN, TOE1, LARS2, DIMT1, GOSR2, PSMC1, EPRS1, QRSL1, INTS1, ATRIP, IFITM3, ISCA2, ORC4, PGAM1, MCM3AP, RBPJ, TPRKB, EFL1, SPC25, SNRNP48, PRAMEF6, E2F6, RBM4, RPS7,
PAK2, RPS21, NUP62, VPS28, RNPS1, PPP1CA, RBBP6, TELO2, CFAP20, RPAP2, NXF1, RMI1, COPS2, KNL1, CNOT2, PRPF40A, SYNCRIP, NDUFB3, BOLA2, FARSA, COASY, DNAJC8, TUBGCP6, PPP1R11, MRPL20,
ARMC5, NDUFB6, SMG7, ESS2, CDCA5, ORC3, KIF18B, PPARGC1B, MED7, ICE1, TADA3, ZNF253, GTF2E2, CTNNBL1, LENG8, EIF5A, DAP3, RPL29, DICER1, NUP35, MRPS24, RNF14, UQCRC1, ORC1, NAA25,
EIF2B5, PSMD2, COG2, CNOT9, TEN1, TNNT2, PNKP, BANF1, CDK2, GSDMA, ANAPC13, ZNG1C, STARD7, SKA1, STON1-GTF2A1L, OTOP1, NDUFAF7, EIF3F, CTU2, MED22, URB2, AASDHPPT, ATP5F1B, AQP7, MRPS18B,
ACLY, LSG1, ZNF676, STIL, BRIP1, LSM11, SPTSSA, MED21, CINP, ZNF254, OR1D2, DDX5, ATP5PB, CMIP, SUGT1, ARGFX, WDR4, FRG2, NSMCE4A, RPS27, PRORP, CHMP1A, VCPIP1, PFDN5, BUB1,
CFAP410, NME6, CHORDC1, HSCB, KANSL1, SKIC8, BRAT1, RPL15, NUCB1, RCL1, NCOA4, TSG101, PPIL2, NPB, CCDC59, XRCC2, TUBB8, PRMT5, RTF2, FRG1, RPS2, RAD1, SUGP1, HMGCR, RPN2,
PPY, POP1, CENPF, TWNK, CTBP2, SLC25A26, LSM5, NPIPA1, MRPL28, FAM32A, CSNK1A1, MRPL13, NUP214, HNRNPR, ABHD11, SON, ENO1, H2BC13, MTRNR2L8, COA5, TMT1A, KRTAP5-7, MYO1H, ATP6V1D, H2BC4,
DDX59, METTL17, CDK11A, SP2, MED28, PPIA, SRP68, UBE2L3, SF3B6, UBE2Q1, SDHAF2, SEPHS2, CHMP4B, EAF1, XRN1, PDCD6, REV3L, SLC35B1, ANKRD49, SDHA, MRPL9, COX19, PDPK1, GRSF1, MRPL35,
TTI2, THOC5, NDUFAF4, RNF40, HSPA14, TGS1, GLMN, EIF1, HGS, DCTN4, HAUS4, POLRMT, POTEG, TSFM, TRMT10C, EMC7, EXOSC1, COA6, NAPG, PREB, H2BC6, ASNS, USP37, UBA5, NPEPPS,
SRSF6, GABPA, UQCRB, GOLGA8K, POLD2, GTF2A1, HSP90B1, CLSPN, OPA1, COQ7, ZMYND8, MRPL40, TUBA1B, VRK1, RAD51C, C8orf33, ADSL, RICTOR, VPS41, UTP11, MRPL2, POLG2, NUP155, ICE2, SRP19,
ZFP36L1, SPATA31A6, CTDP1, DHX16, COXFA4, LIN52, BRCA2, HJURP, AGAP6, MAP2K7, HSF1, EXOC7, SEC63, GTF3C5, MAT2A, MAD2L1, EXOC1, CCDC86, TRA2B, ENSA, SURF6, ZNF317, CFL1, NDUFB4, WARS2,
MRM2, CHCHD2, RINT1, OR11H1, ZCCHC9, PHF23, BCAS2, ZNG1E, GTF3C1, NOS1AP, SECISBP2L, SMNDC1, ARFRP1, KBTBD2, THAP12, COQ2, DR1, NUBP2, EXOSC9, PDS5A, CYP2A13, NDUFB10, E4F1, SPCS2, EIF4G1,
GLRX5, DPH6, MTG2, GET1, PDCD5, MYBBP1A, EXOC3, UTP25, TRMT5, C1QBP, WDR46, RPL36AL, WDR33, INTS10, TUBD1, TFDP1, NUP153, ARF4, YAP1, FTSJ3, SARS2, PIK3R4, MRPL34, TSEN2, MICOS10,
CEP97, PPP1CB, GAR1, PET117, NSMCE2, FOXK1, FTH1, OR4K1, HAPSTR1, HMGN2, VEZT, TIMM23, ATP5ME, DHX36, PTBP1, SERF2, TRIM37, VPS35, TMEM240, ZNF24, PSPC1, SMC6, DHX35, CEP152, SETD2,
CEP135, IGSF3, FASN, YY1, SPRTN, SEC61G, DLG5, ZNF574, RANBP1, RANBP3, PPA2, FZR1, ZWINT, ERAL1, MYB, NOL12, RPUSD4, KIF20B, TAF6L, EXOSC7, ZBTB7A, CLASRP, GTF2H2C, H2AC20, MRPL24,
PTCD1, NOL7, NDUFS2, ZNF816-ZNF321P, CRKL, UTP6, SPDYE2, UFM1, FIP1L1, NDUFB8, ARGLU1, DIS3, GTF2H3, AAAS, GSTT2B, NCOA5, SLX1A, GPATCH1, NOC2L, EIF2S2, COG4, EXOC5, PLEKHN1, MAX, CLCC1,
PPP4R2, ELOC, MYBL2, SSB, MRPS31, EXOC2, NDUFB7, SLX9, MKRN1, WBP1, INTS15, MED24, IGF1R, SYT15, NPIPA5, NBPF3, SRP9, DCTN3, UNC50, H2AX, COX5A, TFAP4, RNF4, TACC3, PDCD7,
SSBP1, NDUFA5, IMPDH1, PPP2R2A, OR5K2, TAF13, SLC22A25, MED10, UTP23, YAE1, LIMS1, TMEM132A, DNTTIP2, ZNF468, SMARCE1, TFAM, NDUFAF6, POT1, MRPL17, GOLGA6L1, CCAR1, GEMIN7, SLC25A3, CEP131, NR2C2AP,
MRPL19, CAMLG, CHTF18, MCM3, KLHL11, MRPS28, SPAG5, CTAGE9, CENPE, NUDC, GLE1, PSMG1, DCPS, FOSL1, TXNL4B, DBF4, CPSF6, ZNF217, ATXN7L3, GOLGA6A, FANCA, TTF2, NAF1, BTF3, ZFC3H1,
COIL, NSUN4, AHCY, FAM25G, DDX1, UBC, RASA4, SIGLEC14, OR7A17, MDC1, GALP, UBA52, MSL1, ANAPC10, ZFP69B, USP17L5, TEDC2, NOPCHAP1, COX15, KNG1, GOLGA8N, WDR25, HAX1, NUBPL, TSEN34,
NDUFAF8, UQCRFS1, HLA-C, CTPS1, THG1L, SREBF1, SPG21, STN1, HEMK2, H2AC8, ERCC4, GTF2H1, NEMF, NUDCD3, RFC4, RBM42, AGAP5, ACTR3, RPL35A, CDC25B, INTS12, OXSM, FANCF, TIMCC, NDUFB2,
H2BC15, POLR1G, SLC16A5, MAPRE1, SETDB1, CYLD, POLE3, CEP43, SMARCA5, ETFB, PSTK, DSCR4, BARD1, MRPL22, H2AC4, 729574, KIF14, MRPL32, H2BC14, GRB2, OR4F21, POLE4, COG6, TSPYL5, CHMP7,
LPA, NFYB, SRRT, RRP9, TFIP11, SUPT4H1, HMGB1, PSME1, NT5C3A, CIRSR, DDX20, PRKAR2A, EMC4, NELFE, MRPL51, ATP6V1E1, NIPBL, RARS1, PEDS1-UBE2V1, OGFOD1, OR3A3, COX6C, LRRC37A3, RAB5C, CCDC78,
SULT1E1, SART1, ZNF236, IHO1, MRPS9, ERVW-1, DERL2, DHX9, SLC2A1, UGT2B11, KRT6A, RHEB, PRRC2A, DLGAP5, LRRC37B, GOLGA6L6, SNAPC4, ZNF606, HOXC10, CASC3, RBM12B, PDE4DIP, GTF3C4, KRT8, ZNF593,
DDN, UFL1, UAP1, MCM6, STIMATE-MUSTN1, ZNHIT1, GDI2, TRIM49C, ZRANB2, TIMM29, ALYREF, CCNC, PRP4K, PRKAR1A, CACNB3, RFFL, EDC4, OR5K3, COG8, SLC9B1, ATP5MC1, FBXW11, PALB2, BRMS1, ARPC5,
AIP, CERS2, RAB6A, NDE1, ALG12, HMGA1, UBE2C, OR1E2, SMC5, EPOP, NDUFB9, ZBTB17, H3C13, P3H4, SLC1A5, BRK1, DDX52, NOP53, NOL11, H2BC21, PDCD6IP, MIMS1, METTL15, SEPHS1, CCDC137,
FOXM1, NFATC2IP, PSME3, FERMT2, NDUFAF1, DHFR, HAMP, SINHCAF, FADS2, SLC7A8, LRWD1, TSC22D2, PMVK, FASTKD5, ACSL3, CPNE6, OR6C6, STUB1, KRT10, NKX2-5, DPPA5, SAP130, POM121C, PDCL, EEF2KMT,
IRS1, SEC16A, RTEL1, PTK2, FANCD2, CARS2, DYNLL1, ARPC2, JMJD6, PPP6C, LSM14A, SPDYE1, SRF, MED19, TIMM17A, SNRPA, CTNNB1, MED23, INO80B, SGO2, ANKRD36, FSAF1, DDX46, NDUFS7, FOXRED1,
FKBP4, GTF2F2, MRPL44, MANF, USP17L12, WHAMM, CRAMP1, PUS1, SPCS3, ZNF335, ASNSD1, GATAD2A, TEFM, ZNF629, RABL2A, NKAPD1, SOX10, RTN2, PTMA, GAK, OR2T5, GPHRA, ARID1A, DNM1, COX4I1,
RNF181, UBE2J2, PNO1, ACTB, NDUFS3, DPH2, DRAP1, NDUFA9, DCTN1, FOXD4L6, RCOR1, TEX29, OR8K1, PGPEP1, PNN, ATP5PO, POP4, RALGPS1, HNRNPF, TAF1D, PACS1, GTF2IRD2, USF2, APC, FNTA,
NPAS4, POP7, MTG1, NAPRT, LOC7795, PRAMEF17, ZW10, MRPL54, H2BC3, FABP5, GOLGA8R, ACOT12, TSSK4, THUMPD1, SGCE, NAGLU, SRRM2, CS, ZNF511, TAF10, RPP38, ALDOC, LENG1, HS6ST1, TEAD4,
ARL4D, PPP2R3C, TIGD1, KIF2C, HSPE1-MOB4, ISG20L2, CDK6, KIF2A, PAK1, MRPL23, MST1, TCOF1, CHP1, KAT5, LTBP3, UROD, GABPB1, MRPS2, POLQ, NDUFS8, PYURF, SMG8, FBLIM1, PLEKHJ1, TPP2,
KIF20A, TAF1B, VPS33A, NOM1, PCNX3, VAPA, MZF1, CWF19L1, CENPS, HNRNPCL1, PYGM, EIF3J, BUD13, DNLZ, LIN37, TP53RK, TRIP13, SAMD4B, PSAT1, JHY, PBLD, ABCB10, DAZAP1, TFB1M, RSRC2,
PFDN4, ILK, IRS2, BHLHA15, CEP85, WTAP, TECR, LARP4, MAD2L1BP, MAF1, OGA, ACD, TCERG1, USP39, DHODH, CCT6A, SLC39A10, TRIM50, EPN3, ATL2, TM7SF2, CDX2, WDR24, NELFCD, GPI,
LMNA, VPS72, UVRAG, ZFR, RSPH10B2, GNB2

Screen: Cell-essential genes in MDST8
To identify gene hits at an FDR < 0.05, ORCS estimated FDRs for the CERES Avana dataset using customized gold-standard positive and negative sets of genes. The custom positive set included genes essential in at least 90% of cell lines in both the CERES Avana dataset (PMID:29083409) and the 10 lines included in Bertomeu et al. (PMID:29038160). The custom negative set included genes essential in zero cell lines from one of the two datasets and in <=10% of the other dataset.
Cells: MDST8 (Colonic Cancer Cell Line)
Setup: Timecourse, 21 Days
Phenotype: cell proliferation
